Organism: Homo sapiens
Source: Enrichr library LINCS L1000 CRISPR KO Consensus Sigs
Set type: genes differentially expressed after knockdown, knockout, mutation or overexpression of the named gene
Resource: https://maayanlab.cloud/sigcom-lincs/#/Download

Up-regulated or higher (243):
MT1G SLN LTF IFI44 PEG10 IGLL1 SIK1 HK2 MT1X KRT14 TYMP KLHL24 CD36 PTPRK RELB CD37 TUBA4A PHYH TM4SF1 OSBPL1A CPM NEU1 CREM GPRC5A PARP12
STC1 MVP ROBO1 UBE2L6 SINHCAF ATF3 NUDT9 GNAS ZIC1 THBS2 MICAL2 CTSA GADD45B SULF1 GOT1 DCT GJA1 RGS16 DEFB1 TNS3 HSPB1 OAS1 PHF11 RAB5IF DCN
PBX3 TNNT1 AHSA1 IL1RN FOSL2 BEX4 BST2 CD55 OSBPL2 BTG2 VPS37B SLC7A7 VCAN TUFT1 RSL1D1 LHFPL2 CCN3 RND3 DSP CD14 CHAC1 MBD2 QRSL1 DHRS9 MX1
GULP1 PRSS23 AVPI1 ALOX5AP ITGAM ADM FOXC1 CNN1 CRYAB KRT23 IRF7 PAEP TRIM16 ISG15 PLSCR1 ASS1 NAMPT CIB1 TNFSF10 NR4A2 DEPTOR TENT5A HSPH1 IFIT3 BLNK
TNFSF13 TUBB6 ACTG2 IFI6 ABHD3 AKR1B10 CXADR XAF1 SPTSSA POU2AF1 MAFF MZB1 IFI27 CXCR4 SGK1 HERC6 HMOX1 PPP1R13B COPE PI3 POSTN CX3CR1 PLAUR CRABP1 MUC5AC
PLBD1 AMDHD2 SPINK1 CCDC28A KLF6 DNAJB2 CHST2 MAGEA6 DNAJA3 PFKFB3 UPP1 HACD1 KRT7 TNFAIP3 TMEM45A LRRFIP1 CFB BCL3 S100A8 CEBPB LYN STXBP2 TNIP1 IFIT1 POLD4
TFRC HSPA1A MAGEA3 VEGFA IFI35 JMJD6 DDIT3 HOPX PIEZO2 EFNA1 SAMD9 PTP4A1 CYBB KRT17 TGFB3 IFI44L FHL2 MYC SAT1 WDR7 MGP KLF2 ISG20 BIK FILIP1L
OASL DNAJB1 CCNL1 NPEPL1 MT1HL1 SULT1A2 GTF2B HDAC9 ZNF91 BGN S100A2 TMEM140 GEM FN1 BMP2 CA2 TIMP2 GPX3 S100A9 GLA PIM1 ZNF331 MT1H SERPINB5 CITED2
SNAI2 PHLDA2 S100A7 FTH1 SLPI HBP1 MXRA5 SCNN1A HAMP MX2 CLTB CDA MT1F ASPN JUNB CHST15 CLDN7 GADD45A KRT16 TCIRG1 JUN MITF ETFB LGALS9 FOSB
KLF4 DEPP1 KYNU SULT1A1 GUCY1A1 TCIM NUPR1 EIF5A SP110 CXCL8 HSPA6 KRT6A CDKN1A VAMP8 LIMCH1 PMAIP1 JUP LCN2

Down-regulated or lower (248):
ABCB1, ABCC4, ABCD3, ABHD6, ACAD8, ACE2, ACP6, ACSL5, ADCY3, ADIRF, AGRN, AIDA, ALCAM, ALDH1A1, ALDH4A1, ALDH7A1, AMACR, ANGEL2, ANO1, ANP32A, ANP32E, ANPEP, APLP2, ASRGL1, ATP1A1,
ATP6V0E2, ATP8A1, AVL9, BANK1, CADPS2, CAV1, CBX5, CCDC92, CCND2, CCNE2, CCNF, CCNG1, CCR7, CD2, CD320, CD40, CDC25B, CDC42EP4, CDC7, CDH11, CDKN2C, CEP55, CHN1, CHN2, CHRDL1,
CIT, CLCA1, COPS7A, CPA3, CPB1, CPOX, CPVL, CST7, CTR9, CTSZ, CXCL12, DAG1, DAPK1, DCPH1, DEFA5, DEFA6, DEK, DLGAP5, DNAJC9, ECHDC2, EFNB2, EMX2, ENPP2, ESR1, ESYT1,
FAM3C, FBXO11, FBXO21, FBXO5, FCER1A, FGFR1, FIS1, FOCAD, FOXM1, GATA2, GINS3, GLG1, GNE, GSTA1, GSTA4, HADH, HAUS6, HBB, HELLS, HLA-DPA1, HLA-DPB1, HLA-DQB1, HNRNPH3, HOXC10, HOXC6,
HPGD, HS3ST1, ICMT, IFT74, IGFBP2, IGFBP4, IPO5, IRX5, ISOC1, ITGA6, ITM2A, JAK1, KCNJ2, KIF20A, KIF23, KRR1, LBR, LDB2, LEPR, LGR4, LIG1, LRIG1, LSM5, LUC7L3, MAD2L1,
MCM3, MDFIC, MSANTD2, MYBL1, NAE1, NAP1L1, NCAPD3, NDUFB6, NEIL3, NELL2, NFATC3, NPR3, NPY, NR2F2, NRP1, NTS, NUCKS1, OGG1, OLFM1, PAGE4, PAPSS1, PBX1, PCF11, PCSK1, PENK,
PGAM1, PGM1, PHLDA1, PIK3C2B, PLGRKT, PLK4, POLE2, PPM1H, PPP3CA, PRDX2, PRF1, PRKCB, PRKDC, PRMT2, PRR5L, PSAT1, PSIP1, PSMA2, PTCH1, PTPN13, PUM2, RAB11A, RAB2A, RANBP6, RAP2A,
RBP1, RDH14, REG1B, REG3A, RESF1, RNASE1, RNF43, RPA1, RPIA, RPS6KA2, RRAGA, SACS, SALL2, SELENBP1, SHCBP1, SIGMAR1, SIRT3, SLAMF1, SLC2A2, SLC2A4RG, SLC37A4, SMARCA1, SMARCA2, SNRPE, SOCS5,
SORD, SORL1, SP3, SPON1, SPRY2, SRC, SRSF1, STOML2, SUCLG2, SUMO3, SUPT16H, SUV39H1, SYT1, TBC1D9B, TBL1X, TBX3, TCN1, TEX30, TFDP1, TFF3, TGFBR2, THAP12, THYN1, TIMELESS, TIMP3,
TMEM106C, TMEM109, TMEM123, TNC, TOP2A, TOPORS, TPSAB1, TXLNA, TXNIP, UBE2N, UNC13B, UNG, USP1, USP12, WASF1, WASHC4, WDTC1, WNT5A, WWC3, XK, ZBTB18, ZFP36L1, ZSCAN31

Gene list: SETD8
